# IMPDH2

Organism: Homo sapiens
Source: Harmonizome dataset LINCS L1000 CMAP CRISPR Knockout Consensus Signatures
Set type: gene perturbation
Association: gene-gene associations by differential expression of gene A following perturbation of gene B
Measurement: gene expression by L1000 assay

IMP (inosine 5'-monophosphate) dehydrogenase 2. This gene encodes the rate-limiting enzyme in the de novo guanine nucleotide biosynthesis. It is thus involved in maintaining cellular guanine deoxy- and ribonucleotide pools needed for DNA and RNA synthesis. The encoded protein catalyzes the NAD-dependent oxidation of inosine-5'-monophosphate into xanthine-5'-monophosphate, which is then converted into guanosine-5'-monophosphate. This gene is up-regulated in some neoplasms, suggesting it may play a role in malignant transformation. [provided by RefSeq, Jul 2008] (NCBI Entrez Gene Database, 3615)

Increased expression (249):
KRT19, CST3, RPS4Y1, TNFAIP6, ZBTB18, EIF1AY, STEAP1, VTCN1, CPE, SPARCL1, TMT1A, PON2, CAV1, FIS1, CA2, LGR5, ACSL3, GPX3, KDM5D, TMEM158, RFC5, GRB7, UAP1, CADM1, SERPINA3,
C1S, SELENOP, CTSZ, NIBAN1, AKAP7, UGDH, CDH1, SSX2IP, CHI3L2, UBE2E3, SDC4, CD36, FZD5, H2AC6, KRT18, COPS7A, ELN, KDM3A, HMGCS1, SLC6A8, C1R, MYBPC1, SLC16A1, SOX9, TMEM106B,
MAFB, ASPN, MCUR1, APOBEC3B, GLUL, GCLC, CHN1, TAX1BP3, SKIC8, GUCY1A1, CXCL2, TMEM260, JAG1, SERPINE2, PMEPA1, ACKR1, GNA11, EPCAM, ELOVL5, IDH3A, PDK3, SNX13, A2M, NKX3-1, FGFR2,
TSPAN13, NPTN, PAK1, TENT5A, CNN3, DHCR24, PDGFRL, OLFM1, SLC7A8, MAPK1, BID, INSIG1, TFPI2, FRZB, DES, AK4, PCDH17, FBXO3, CES1, CD302, KMO, CFD, DHRS11, EPHA4, TFPI,
SPON2, LMO3, TGFBI, EPS8, ACKR3, APOB, NDRG2, GPM6B, TMOD1, CPVL, MSMO1, LTF, NINJ2, PCSK6, CHRDL1, ASPH, ZHX2, IGFBP5, ACD, SCGB1A1, ALAS2, NEO1, MALL, DEPP1, NAMPT,
FCGRT, WTAP, OLFM4, SRD5A1, ENPP4, TSPO, NBL1, EIF4G1, STK39, HERC6, MCOLN1, S100A4, TRMT5, BTBD3, FABP7, ANXA1, RNASE6, MGP, CLGN, ALDH1A2, MLF1, KLHL21, PENK, NFE2L2, TBC1D16,
ARNT2, DNAJA3, MSX1, CFB, ITGAE, FASN, VWF, GALNT3, APOLD1, RNF5, TPSAB1, ODC1, ENPEP, RBM47, YIF1A, H1-2, ATP2C1, PTN, CRKL, NPY1R, UNC50, TNS1, LYST, CREB1, DSE,
RYR1, CTSK, SRP9, HMGN3, BIRC2, DAAM2, PANK2, RYBP, SLC19A2, GSTT2, ARMC1, SLC25A13, AKR1C3, FOXF1, RNF141, MDK, CENPE, ERBB4, LUM, HSPA2, GABRP, PLP2, NIPSNAP2, TFRC, SLC5A6,
SERPING1, FXYD1, MICAL2, GMPR, HCRT, ABCB6, KHNYN, TDP2, ARPC1A, VAV3, MICU2, AHSP, CAND1, CD46, TSPAN7, CTSV, IL1RN, SYNM, CHEK2, WFDC2, EPHX1, CHERP, DLX5, KRT17, RAMP1,
GATM, GPRC5B, SLC12A7, SORD, DHCR7, ACTB, ALDH1A1, ANXA5, ABCA5, ZFAND5, ALDH5A1, TMX4, SLC37A4, OSBPL11, MARCHF2, JARID2, HAT1, CRISPLD2, EP300, MYL2, GALNT12, CASP2, PLPP1, CPB1

Decreased expression (250):
LCN2, SRGN, XIC, MAL, RGS4, PDGFRA, EXT1, CA12, CTSD, MVP, CYTIP, GMFG, EVI2A, FXYD5, RFTN1, CEACAM5, KLF6, MT1X, ZNF185, POU2AF1, TFF1, THBS1, HOPX, MT2A, S100A9,
MT1H, CD3D, ARHGEF28, CEMIP, WDR7, TNFRSF10B, ARHGDIB, MATN2, MT1HL1, SMAD3, RPP38, AHNAK2, DDR2, S100A8, APOD, AQP3, ARMCX1, SIX2, DPYD, MMP1, MT1E, HS2ST1, VNN1, RAI14, FBP1,
HCLS1, SCG5, MZB1, F2R, OXA1L, ACVR1B, RTN3, PXDN, SLC27A2, IL18, SEMA4D, RMND1, STMN2, CDC25A, UQCRH, CHEK1, NID2, ITK, DOCK10, MICAL1, PPARG, AOX1, COLEC12, FSD1, SLC39A8,
S100A11, LAMB1, MMP12, PTPRN2, ADAMDEC1, COL6A3, BAX, KLK8, FCGBP, CREG1, RPS27L, EEF1D, LAPTM4B, PFKP, THBS2, CTSS, CYP27B1, JAM3, PCSK1N, CASP10, EFNA5, TUBB2B, SSBP2, SLITRK5, LRRN3,
PRKCA, TXNIP, DDX11, GPER1, JPT1, MEG3, NEFM, FMO1, SERPINB4, AHNAK, TLR4, NUPR1, NCALD, KCNN4, BMERB1, RGS2, MT1G, STK10, TXN, NNAT, S100A14, DDX42, CDH11, CTSC, ARHGEF3,
COLEC11, CRABP2, RHCG, PTGER4, PCLAF, CTSG, PRPH, DHRS2, HOXB6, NVL, PPIB, SLC18A1, THEMIS2, SLAMF1, DEPTOR, CCNA2, VCAN, ECM1, ALDH3B1, PFKM, ETHE1, C2CD2, VPREB1, PHYH, LAMC1,
TDO2, GDF15, GAP43, PLAAT3, CCN2, ADIRF, MELK, STS, SLC1A5, TFEC, TYMS, STMN4, PSAP, NOTCH1, ARSL, ZEB2, QPRT, CDC123, GPSM3, PIK3C2B, RAD23B, CD14, ANXA6, SPATA20, KLHDC8A,
PARVA, KCTD12, NQO1, FXYD2, CRK, DGKA, COG7, PROM1, EPRS1, MYOF, KLK7, PUDP, MBD2, LAMA4, PRG2, PSMD4, BST2, EIF4EBP1, SAP30, RCBTB2, ABAT, SPINK1, AIM2, CRIP1, OSBPL3,
ZDHHC11, SPTBN1, PRDX1, NDRG1, FAIM, PIN4, CTDSPL, KBTBD11, LTBP2, CDH2, SOCS2, PLK1, P4HTM, COL11A1, GDI2, ESR1, TGFBR2, MRC2, FDX1, ELANE, GBA3, SELPLG, FA2H, IMPDH2, NAV3,
CDHR1, OLR1, IER5, NMNAT2, ASPA, KCNK12, TENM3, ACOX2, CCT8, TUFT1, ANKRD28, GAB2, NR2F2, PRRG1, DHRS7, ANK3, SCRIB, FHOD3, EDN1, MOBP, MT1F, DCX, IL2RG, IL1B, PCBD1

Link: https://ncbi.nlm.nih.gov/gene/3615
